Gene set: CPC011 VCAP 24H-exemestane-10.0
Species: Homo sapiens
Database: Enrichr library LINCS L1000 Chem Pert
Set type: genes differentially expressed after treatment with a drug or compound
Resource: https://clue.io/

Up-regulated or higher (139):
- CALU (calumenin)
- HPRT1 (hypoxanthine phosphoribosyltransferase 1)
- ITGB3BP (integrin subunit beta 3 binding protein)
- JPT2 (Jupiter microtubule associated homolog 2)
- DNAJC9 (DnaJ heat shock protein family (Hsp40) member C9)
- EP300 (EP300 lysine acetyltransferase)
- DOCK6 (dedicator of cytokinesis 6)
- GRM4 (glutamate metabotropic receptor 4)
- DTX3 (deltex E3 ubiquitin ligase 3)
- P2RY13 (purinergic receptor P2Y13)
- CDK8 (cyclin dependent kinase 8)
- CEBPD (CCAAT enhancer binding protein delta)
- CNKSR1 (connector enhancer of kinase suppressor of Ras 1)
- PRKAG2 (protein kinase AMP-activated non-catalytic subunit gamma 2)
- DPM2 (dolichyl-phosphate mannosyltransferase subunit 2, regulatory)
- ACTL7B (actin like 7B)
- CTBP2 (C-terminal binding protein 2)
- EZH1 (enhancer of zeste 1 polycomb repressive complex 2 subunit)
- SHTN1 (shootin 1)
- SLC14A2 (solute carrier family 14 member 2)
- DDIT4 (DNA damage inducible transcript 4)
- GPR161 (G protein-coupled receptor 161)
- BRD3OS (BRD3 opposite strand)
- GTF2F1 (general transcription factor IIF subunit 1)
- APBA1 (amyloid beta precursor protein binding family A member 1)
- PTPRB (protein tyrosine phosphatase receptor type B)
- KRIT1 (KRIT1 ankyrin repeat containing)
- DYNLL1 (dynein light chain LC8-type 1)
- EDEM3 (ER degradation enhancing alpha-mannosidase like protein 3)
- CAMK2B (calcium/calmodulin dependent protein kinase II beta)
- CXCL11 (C-X-C motif chemokine ligand 11)
- PROM1 (prominin 1)
- MNAT1 (MNAT1 component of CDK activating kinase)
- ETV2 (ETS variant transcription factor 2)
- IAPP (islet amyloid polypeptide)
- CCDC144A (coiled-coil domain containing 144A)
- CALY (calcyon neuron specific vesicular protein)
- RENBP (renin binding protein)
- ASPN (asporin)
- ANKRD12 (ankyrin repeat domain 12)
- ADH5 (alcohol dehydrogenase 5 (class III), chi polypeptide)
- CSF2 (colony stimulating factor 2)
- AMDHD2 (amidohydrolase domain containing 2)
- CACNA2D2 (calcium voltage-gated channel auxiliary subunit alpha2delta 2)
- ITIH4 (inter-alpha-trypsin inhibitor heavy chain 4)
- ALOX5AP (arachidonate 5-lipoxygenase activating protein)
- GFAP (glial fibrillary acidic protein)
- DNAH17 (dynein axonemal heavy chain 17)
- ADCY9 (adenylate cyclase 9)
- ADAMTS8 (ADAM metallopeptidase with thrombospondin type 1 motif 8)
- WSB1 (WD repeat and SOCS box containing 1)
- EN2 (engrailed homeobox 2)
- CD84 (CD84 molecule)
- DLG1 (discs large MAGUK scaffold protein 1)
- C1orf56 (chromosome 1 open reading frame 56)
- NFYA (nuclear transcription factor Y subunit alpha)
- NPRL3 (NPR3 like, GATOR1 complex subunit)
- HEXA (hexosaminidase subunit alpha)
- DPYSL4 (dihydropyrimidinase like 4)
- PTK2B (protein tyrosine kinase 2 beta)
- CLCN7 (Cl-/H+ antiporter 7)
- PTPN2 (protein tyrosine phosphatase non-receptor type 2)
- HCRTR2 (hypocretin receptor 2)
- ERG (ETS transcription factor ERG)
- HDAC1 (histone deacetylase 1)
- DMWD (DM1 locus, WD repeat containing)
- CAPN6 (calpain 6)
- HLF (HLF transcription factor, PAR bZIP family member)
- KIF17 (kinesin family member 17)
- SOS2 (SOS Ras/Rho guanine nucleotide exchange factor 2)
- RBPMS (RNA binding protein, mRNA processing factor)
- CFH (complement factor H)
- MOG (myelin oligodendrocyte glycoprotein)
- ZNF329 (zinc finger protein 329)
- GRB10 (growth factor receptor bound protein 10)
- CAPN10 (calpain 10)
- EED (embryonic ectoderm development)
- TOPBP1 (DNA topoisomerase II binding protein 1)
- CYP2R1 (cytochrome P450 family 2 subfamily R member 1)
- ARFIP1 (ARF interacting protein 1)
- PAFAH1B1 (platelet activating factor acetylhydrolase 1b regulatory subunit 1)
- NUP210 (nucleoporin 210)
- CHEK1 (checkpoint kinase 1)
- SYNGR3 (synaptogyrin 3)
- ITGA2 (integrin subunit alpha 2)
- APBB2 (amyloid beta precursor protein binding family B member 2)
- B9D2 (B9 domain containing 2)
- EPN2 (epsin 2)
- CLN3 (CLN3 lysosomal/endosomal transmembrane protein, battenin)
- AKR1C2 (aldo-keto reductase family 1 member C2)
- EPB41L2 (erythrocyte membrane protein band 4.1 like 2)
- GLP1R (glucagon like peptide 1 receptor)
- AAGAB (alpha and gamma adaptin binding protein)
- GRN (granulin precursor)
- EOLA1 (endothelium and lymphocyte associated ASCH domain 1)
- CXCL10 (C-X-C motif chemokine ligand 10)
- NOX4 (NADPH oxidase 4)
- CCR1 (C-C motif chemokine receptor 1)
- ZC3H7B (zinc finger CCCH-type containing 7B)
- ADCYAP1 (adenylate cyclase activating polypeptide 1)
- DNMT3L (DNA methyltransferase 3 like)
- GJB3 (gap junction protein beta 3)
- APOE (apolipoprotein E)
- DAG1 (dystroglycan 1)
- CD40 (CD40 molecule)
- CALM1 (calmodulin 1)
- FRMD8 (FERM domain containing 8)
- CD81 (CD81 molecule)
- ANKRA2 (ankyrin repeat family A member 2)
- CACNG4 (calcium voltage-gated channel auxiliary subunit gamma 4)
- ARHGEF3 (Rho guanine nucleotide exchange factor 3)
- ADD3 (adducin 3)
- ACSBG1 (acyl-CoA synthetase bubblegum family member 1)
- LSM14A (LSM14A mRNA processing body assembly factor)
- ARHGAP12 (Rho GTPase activating protein 12)
- ATP2A2 (ATPase sarcoplasmic/endoplasmic reticulum Ca2+ transporting 2)
- KDM6A (lysine demethylase 6A)
- TRAPPC6A (trafficking protein particle complex subunit 6A)
- ME2 (malic enzyme 2)
- EHMT1 (euchromatic histone lysine methyltransferase 1)
- CLCNKB (chloride voltage-gated channel Kb)
- PKP3 (plakophilin 3)
- C5 (complement C5)
- FCAR (Fc alpha receptor)
- ARID5B (AT-rich interaction domain 5B)
- SIRT3 (sirtuin 3)
- ATP2B1 (ATPase plasma membrane Ca2+ transporting 1)
- APPBP2 (amyloid beta precursor protein binding protein 2)
- KCNK5 (potassium two pore domain channel subfamily K member 5)
- DIMT1 (DIM1 rRNA methyltransferase and ribosome maturation factor)
- MARS1 (methionyl-tRNA synthetase 1)
- CEP97 (centrosomal protein 97)
- CAPZB (capping actin protein of muscle Z-line subunit beta)
- BABAM2 (BRISC and BRCA1 A complex member 2)
- FZD1 (frizzled class receptor 1)
- DUSP2 (dual specificity phosphatase 2)
- PLS1 (plastin 1)
- CHEK2 (checkpoint kinase 2)
- PROS1 (protein S)

Down-regulated or lower (198):
ABCC4, ABCC6, ABHD2, ACTB, ACTR5, ADAM5, ADCY1, ADGRE3, ADI1, ADM, ADRB2, AGGF1, AKT1, ALDH18A1, AMD1, AMH, ANGPTL4, ANKHD1, ANKRD34C, ANKRD36BP2, ANXA3, AP1S1, APPBP2, APRT, ARAP3,
ARF1, ARF6, ARHGAP26, ARL1, ARMC8, ARMCX5, ARSB, ASS1, ATG2B, ATP2C1, ATP5MJ, ATP8B2, ATP8B4, AURKA, BAD, BCAP29, BCL6, BSPRY, BTF3P11, BZW1, C7, CAPN2, CAPZB, CASP7, CCKBR,
CCNC, CD47, CDC16, CDC42EP3, CDKL5, CDKN2D, CES1, CES3, CETN3, CHD9, CHIC2, CHML, CHMP6, CHRNA2, CHRNA4, CHST3, CIAO3, CLDN9, CLK4, CNGB3, CNOT4, COA1, COASY, COBLL1, COMT,
CRYBB1, CTTN, DBN1, DCAKD, DDX17, DEGS1, DENR, DGKA, DKC1, DLGAP1, DPY19L2P2, DUSP3, DYNC2LI1, EED, EGFR, EID1, EIF1, EIF4EBP1, EPHA4, EPM2A, EPRS1, ERP44, ESRRA, ETV7, FBN1,
FERMT2, FGF18, FGFR2, FKBP1A, FKBP4, FLNB, FOLH1, FOLR1, FRAT2, FXYD7, GABBR2, GABRG2, GAL, GART, GAS6, GFI1B, GFPT1, GK, GM2A, GNA11, GPM6B, GPX1, GPX7, GRID2, GTSE1,
H2AC4, H2AC6, H2AC8, H2BC5, HAUS6, HGF, HLA-DRA, HMGB3P1, HMGCS1, HNRNPC, HPGDS, HROB, HS6ST1, HSPA1A, IARS2, IFRD1, IL1B, IL27RA, INPP5B, ITGB5, JMJD6, KCNK15, KDSR, KIFBP, LAGE3,
LINC00652, LSR, MAPRE3, MYL9, NALF2, NPEPL1, NRAS, NUP133, OPLAH, OXCT1, PAFAH1B3, PAK4, PIP4K2B, PLEKHH3, PPP1R13B, PRKACA, PRR5, PSME2, PSMG1, PTPRK, RBM15B, RBM6, REEP4, RETREG1, RPA1,
RREB1, RXYLT1, SACK1E, SHB, SMNDC1, SNCA, SPTAN1, STAT5B, TADA3, TCEA2, TEAD3, TENT4A, TENT5A, TGFBR2, TIMM17B, TNIP1, TPD52L2, TRAPPC13, TSLIG2, UBE3B, UBE3C, ZC2HC1C, ZMYM2
